Rutin (trihydrate)_SW48
Homo sapiens, Harmonizome dataset Tahoe Therapeutics Tahoe 100M Perturbation Atlas

Rutin (trihydrate) perturbation in SW48 cell line (Tahoe Therapeutics)

Set type: drug perturbation
Association: gene-drug perturbation associations by differential expression of gene following drug perturbation
Measurement: gene expression by RNA-seq

Increased expression (100):
CD36, PDE4B, LMO7, PHLDA1, HSP90AB1, SERPINB1, PLAUR, SLC2A1, FERMT1, ITPRID2, DSPP, LAMC2, PPP2R2A, EGFR, PPFIBP1, TXNRD1, FAT1, EPHA2, NDRG1, HNRNPA1, KMT2C, RAB10, MYO5B, AXIN2, GPRC5A,
RUNX2, EREG, EZR, RPL3, TOP1, MARK3, OXR1, ZNRF3, LAMB3, MYH9, ACTN4, GSK3B, MACF1, KDM6A, DSCAM, NIBAN2, CD9, HSPA8, PCBP2, ITGA6, NR4A2, ZNF292, ANKRD11, YWHAZ, SNX9,
ANXA11, EEF2, SEPTIN9, NUP58, GPAT3, ESRP1, WAC, AREG, YAP1, ESYT2, CTSB, SFPQ, RNF43, FLNA, ERO1A, ATXN1, PFKP, PABPC1, RREB1, NCKAP1, ARRDC3, HIVEP2, RANBP9, RALGPS2, SEMA3B,
NAV2, ZFAND3, MKI67, AGAP1, FHIP1A, GCLC, MED13L, GOLGA4, LRP8, CENPF, TSC22D2, BCL2L1, KCNK1, RBM39, EIF4B, FAR1, IPO7, SYNCRIP, YWHAQ, ARHGAP32, TNFRSF10B, KIAA0040, CCNL1, UBA6, EWSR1

Decreased expression (100):
- ACTG1 (actin gamma 1)
- TMSB10 (thymosin beta 10)
- GAPDH (glyceraldehyde-3-phosphate dehydrogenase)
- RPS6 (ribosomal protein S6)
- PTMA (prothymosin alpha)
- VCL (vinculin)
- FRAS1 (Fraser extracellular matrix complex subunit 1)
- RPLP1 (ribosomal protein lateral stalk subunit P1)
- GPC5 (glypican 5)
- RPL35A (ribosomal protein L35a)
- RPS8 (ribosomal protein S8)
- HMGA2 (high mobility group AT-hook 2)
- FHIT (fragile histidine triad diadenosine triphosphatase)
- RPS24 (ribosomal protein S24)
- EMP1 (epithelial membrane protein 1)
- ASNS (asparagine synthetase (glutamine-hydrolyzing))
- RPS3 (ribosomal protein S3)
- RPL34 (ribosomal protein L34)
- RPLP0 (ribosomal protein lateral stalk subunit P0)
- ZCCHC7 (zinc finger CCHC-type containing 7)
- CDK13 (cyclin dependent kinase 13)
- SLCO1B3-SLCO1B7 (SLCO1B3-SLCO1B7 readthrough)
- RPS19 (ribosomal protein S19)
- RPS29 (ribosomal protein S29)
- TPT1 (tumor protein, translationally-controlled 1)
- RPL36 (ribosomal protein L36)
- CREB5 (cAMP responsive element binding protein 5)
- HSP90AA1 (heat shock protein 90 alpha family class A member 1)
- TAF1D (TATA-box binding protein associated factor, RNA polymerase I subunit D)
- IER3 (immediate early response 3)
- HERC4 (HECT and RLD domain containing E3 ubiquitin protein ligase 4)
- SQSTM1 (sequestosome 1)
- RPL37A (ribosomal protein L37a)
- RPL31 (ribosomal protein L31)
- ANKRD17 (ankyrin repeat domain 17)
- RPS5 (ribosomal protein S5)
- HSPD1 (heat shock protein family D (Hsp60) member 1)
- RPS13 (ribosomal protein S13)
- IARS1 (isoleucyl-tRNA synthetase 1)
- RACK1 (receptor for activated C kinase 1)
- VTI1A (vesicle transport through interaction with t-SNAREs 1A)
- HSP90B1 (heat shock protein 90 beta family member 1)
- RPLP2 (ribosomal protein lateral stalk subunit P2)
- RPL35 (ribosomal protein L35)
- CUX1 (cut like homeobox 1)
- UBAP2 (ubiquitin associated protein 2)
- CDHR3 (cadherin related family member 3)
- AKAP9 (A-kinase anchoring protein 9)
- RPL12 (ribosomal protein L12)
- KLF5 (KLF transcription factor 5)
- PDLIM5 (PDZ and LIM domain 5)
- RPL23 (ribosomal protein L23)
- S100A9 (S100 calcium binding protein A9)
- TTC3 (tetratricopeptide repeat domain 3)
- MT1X (metallothionein 1X)
- FTL (ferritin light chain)
- RPS16 (ribosomal protein S16)
- EGR1 (early growth response 1)
- TAS2R14 (taste 2 receptor member 14)
- MTAP (methylthioadenosine phosphorylase)
- CHRM3 (cholinergic receptor muscarinic 3)
- RPS28 (ribosomal protein S28)
- GFPT1 (glutamine--fructose-6-phosphate transaminase 1)
- MTHFD1L (methylenetetrahydrofolate dehydrogenase (NADP+ dependent) 1 like)
- SIPA1L3 (signal induced proliferation associated 1 like 3)
- HOMER1 (homer scaffold protein 1)
- SRGAP1 (SLIT-ROBO Rho GTPase activating protein 1)
- NPR2 (natriuretic peptide receptor 2)
- GLCCI1 (glucocorticoid induced 1)
- RPL26 (ribosomal protein L26)
- RSU1 (Ras suppressor protein 1)
- RPS15 (ribosomal protein S15)
- ABL2 (ABL proto-oncogene 2, non-receptor tyrosine kinase)
- CMIP (c-Maf inducing protein)
- PERP (p53 apoptosis effector related to PMP22)
- PHF14 (PHD finger protein 14)
- RPL13A (ribosomal protein L13a)
- ANXA1 (annexin A1)
- RPS25 (ribosomal protein S25)
- DOCK5 (dedicator of cytokinesis 5)
- RPL32 (ribosomal protein L32)
- RALGAPA1 (Ral GTPase activating protein catalytic subunit alpha 1)
- NABP1 (nucleic acid binding protein 1)
- RPL9 (ribosomal protein L9)
- INTS6 (integrator complex subunit 6)
- RTN3 (reticulon 3)
- MTDH (metadherin)
- EIF5B (eukaryotic translation initiation factor 5B)
- PPP1CC (protein phosphatase 1 catalytic subunit gamma)
- TRAP1 (TNF receptor associated protein 1)
- CD55 (CD55 molecule (Cromer blood group))
- RPL6 (ribosomal protein L6)
- DSTN (destrin, actin depolymerizing factor)
- DNAJC9 (DnaJ heat shock protein family (Hsp40) member C9)
- ARF1 (ARF GTPase 1)
- MRPS6 (mitochondrial ribosomal protein S6)
- PCNX4 (pecanex 4)
- ARHGEF10 (Rho guanine nucleotide exchange factor 10)
- DYM (dymeclin)
- ARL6IP1 (ARL6 interacting reticulophagy regulator 1)
